Organism: Rattus norvegicus
Source: Enrichr library DrugMatrix
Set type: genes differentially expressed in rat or human cells and tissues after a compound
Resource: https://ntp.niehs.nih.gov/drugmatrix/

Up-regulated or higher (263):
Spsb1, Erlin1, Tgoln2, Hdip1, Trnt1, Tns1, Gk, Mtus1, Trak1, Spon2, Plat, Sorbs1, Hprt1, Uqcrc2, Tnfsf12, Ptcd3, Hspa8, Gstp1, LOC690109, Gpm6a, Uqcrh, Cyp1a1, Mrps7, Esd, Trap1,
Anp32e, Pyroxd2, Ndufb8, Farsb, Chst10, Pex5, Rai14, C5h1orf210, HIAT1, Araf, Ammecr1l, Atp1b1, Arl2bp, Pdcd6ip, Depp1, Mccc1, Lage3, Pfdn5, Tmem252, Sypl1, Ran, Rps20, Nptxr, Etnk1, Ppp1cb,
Acss2, LOC494529, Ndufs6, Krt7, Timm10, Psma2, Chmp5, Dusp2, Tmub1, Ahcy, Slc30a9, Dcn, Ceacam9, Auh, Srrm2, Pgcka1, Psma6, Rfc1, Psme1, Chmp6, Uba2, Smad5, Acadl, Rnf19a, Timm8a1,
Glul, Ctsh, Tsc22d3, Spcs3, Urod, Tspan3, Hif1a, Ndufv2, Ccn2, Mmp2, Lamtor2, Cdo1, Mrps5, Rita1, UGT1A6, Adora3, Yipf5, Papss1, Mdh2, Nat8f3, Echdc2, Zfand6, Hibadh, Per1, Pecr,
Flna, Rps8, Sdcbp, Ncbp1, Ndufb11, Tmed7, Rnls, Stt3b, Fam180a, Selenoh, Ubl3, Kcna2, Nfe2l2, Zfp746, S100a16, Tbca, Cth, Bckdhb, Ankrd37, Immt, Rbm18, Abhd8, Vps29, Pklr, Cdc50a,
Katnbl1, Cipc, Sult1c2a, Capn15, Wtap, Umod, Kgd4, Wdfy1, Spp2, Sars1, Trappc6a, Tmlhe, Tnf, Ccng1, Churc1, Rhoc, Eps8, Acyp1, Abtb2, Glyatl2, Derl1, Snx5, Baat, Tceal8, Arl8b,
Akr7a3, Faap24, Mat2b, Vamp4, Fhl1, Itprid2, Dnajc8, Rbp1, Gsta2, Mtch2, Banf1, S100a4, Rps17, Ddi2, Gchfr, Hoga1, Mrps33, Tmed9, Rbbp7, Park7, Fkbp5, Fundc1, Nme2, Rapgef5, Pacc1,
Gbe1, Selenof, Scn4a, Gpx3, Chchd3, Cnn3, Rpl35a, Csde1, Ppp1r1b, Vps51, Klf9, Rrp7a, Hypk, Ghdc, Rin2, Glod5, Naxd, Tceal9, Rpl32, Ndufs2, Mgat3, Tmem256, Mtmr11, Rpl23, Resf1,
Tacr1, Anxa1, Tsen34, Gldc, Shmt2, Ankrd13c, Ciao2b, Fbxo9, Atp6v1f, Usp2, Lrp2, Ctsf, L3hypdh, Ibsp, Gpha2, Ptpn7, Pxmp4, Sert1, Nlgn2, Emc3, Akr1b1, Abt1, Hrg, Tpm2, Luc7l2,
Cstb, Cops4, Atp5mc3, Rbis, Psmb4, Rps3a, Sae1, Grpel1, Aldh6a1, Asic3, RGD1564906, Rwdd4, Cmbl, Pgap6, Pnrc2, Pabir1, Pck1, Decr1, Sub1, Gnpnat1, Plpbp, Mrps30, Serpini2, Mgp, Dapk1,
Lama1, Cpeb4, Psmd6, Vegfa, Rps7-ps20, Rps10, Dnaja2, Popdc2, Ddx24, Abi1, Xylb, Atp6v0b, Tln2

Down-regulated or lower (337):
Aadat, Abhd14b, Acaa1b, Acaa2, Acadm, Acads, Acox1, Acsl4, Acsm2, Acta2, Acy1, Adamts1, Adi1, Adss2, Agxt2, Ak3, Akr1a1, Alas2, Ankrd10, Anpep, Anxa5, Apcs, Apoo, Aspa, Atp5f1a,
Atp5f1d, Atp5mc1, Atp5mc2, Atp5pb, Atp5po, Atp6v0e2, Atp6v1c1, Bex3, Bmal1, Bri3, Bsg, Btg2, Bzw1, C13h1orf115, C18h18orf32, C20h6orf136, Calm3, Calml4, Canx, Casr, Cbs, Cbx6, Ccdc12, Ccdc47, Cd74,
Ces1c, Cfl1, Cisd1, Cisd3, Clpx, Cmpk1, Cndp1, Coa5, Comt, Copb2, Copz1, Cotl1, Cox5a, Cpt1a, Crat, Crtap, Cryz, Csrp1, Ctdsp1, Ctsd, Cuta, Cwc27, Cx3cl1, Cxcl12, Cxxc5,
Cyb5a, Cycs, Cyp2e1, Cyp4a8, Dcxr, Ddc, Ddx6, Dek, Dgkg, Dhrs3, Dio1, Dpp4, Dram2, Dstn, Dus1l, Dusp3, Dusp7, Eci3, Eef2, Egf, Ehd1, Eif2s1, Eif4g2, Epcam, Ephx2,
Eps8l2, Espn, Ethe1, Ezh1, Ezr, Fads1, Fahd1, Fbh1, Fbp1, Fbxw5, Fhl2, Fmo1, Folr1, Fos, Furin, Fxyd2, G0s2, G6pc1, Gabarap, Galnt11, Gatm, Gc, Gclc, Gdi2, Gfm1,
Ggh, Glb1, Glmp, Golga7, Grhpr, Gstt3, Guk1, Haao, Hacl1, Hadh, Hadhb, Hand1, Hao2, Hnmt, Hsbp1, Hsd11b2, Hspa5, Hspe1, Htra1, Iah1, Id3, Igfbp5, Igsf11, Ip6k1, Jun,
Junb, Khk, Kifc1, Pnp, Lactb2, Lamp1, Lamtor1, Lamtor3, Laptm4b, Ldha, Ldhb, Ldhd, LOC302085, LOC685548, Lrpap1, Lsm10, Manbal, Manf, Map2k1, Map3k12, Map4k3, Me1, Mgll, Mgst1, Mif,
Mims1, Mpc1, Mpst, Mrfap1, Mrpl15, Msmo1, Msrb1, Myh9, Ndrg1, Ndufa5, Ndufaf8, Ndufb10, Nedd4, Net1, Nherf1, Nid2, Ninj1, Nit1, Nlrp6, Nnt, Npm1, Nr2f6, Nrep, Nudt16l1, Nudt4,
Oxa1l, P4hb, Pacsin2, Pah, Pdk2, Pdzd11, Pdzk1ip1, Perp, Pgam1, Pgk1, Pgrmc1, Plac8, Plcg1, Plekhb2, Pllp, Pnrc1, Ppp1ca, Ppp1cc, Ppp2r1b, Prodh2, Prph, Prss8, Prxl2b, Psmb3, Psmb7,
Psmd4, Psph, Ptger3, PTHR1, Ptpn23, Pttg1ip, Puf60, Rab11a, Rab11b, Rab29, Ranbp1, Rap1gap, Rbm8a, Rbpms2, Ren, Retsat, Rexo2, RGD1561181, Rnf10, Rnf5, Rpl10, Rpl10a, Rpl12, Rpl39, Rpl6,
Rps15, Rps19, Rps6, Rpsa, RT1-Da, Rybp, Samm50, Sar1b, Sc5d, Scnm1, Scoc, Scrn2, Sdhb, Sec11a, Selenop, Sephs1, Sertad1, Sf3b2, Slc16a1, Slc19a1, Slc22a1, Slc22a12, Slc22a18, Slc22a2, Slc22a5,
Slc25a10, Slc25a3, Slc27a2, Slc2a5, Slc38a2, Slc3a1, Slc48a1, Slc4a4, Slc6a18, Slc6a8, Slc7a7, Smpd1, Snw1, Sod2, Sostdc1, Sparc, Sptbn1, Srsf5, Stmn1, Sumo3, Synj1, Taldo1, Tatdn2, Tcp1, Tff3,
Tgm2, Thada, Thnsl2, Timm17a, Tln1, Tmbim6, Tmed2, Tmem14c, Tmem218, Tmem50b, Tmpo, Tmt1a, Tollip, Tpcn1, Tpm4, Tprg1l, Tpt1, Trim28, Tsc22d1, Tst, Tuba1b, Tubb4b, Txn1, Txnip, Ube2f,
Ubqln1, Upb1, Uso1, Vdac2, Vdac3, Vkorc1, Wfdc2, Wsb2, Xpo1, Ybx1, Zfp36l1, Zfp36l2

Set: Leflunomide-60 mg/kg in Corn Oil-Rat-Kidney-3d
